Silenced gene: BEX1
Species: Homo sapiens
Database: CM4AI KOLF21J CRISPRi Gene Perturbation Atlas, Harmonizome

Up-regulated genes (218):
EVI2A, LAMB4, RSPO1, GALNT5, RASA4, FAM90A1, GPS1, CACNG2, KBTBD3, C1orf146, RNF8, TLDC2, BCKDHA, GBP6, TNFRSF19, CDSN, C3AR1, CAGE1, USHBP1, IL23R, PDE1B, SETSIP, NEUROG3, SMARCE1, SHCBP1L,
C6orf132, EPO, ADAMTSL5, CCL19, TARM1, FBXO5, KCNA2, OR56A4, LYLDT1, GRWD1, UBL7, FKBP1C, DDI2, ETAA1, CDK11A, TLX2, PTGS1, TSHR, SLC10A5, EIF3C, OR2L2, FOXE1, TMEM65, AMELX, CHRNA10,
MGP, MS4A5, ANO5, PLPP6, CXorf58, SAMD7, H2AC1, HES3, FLAD1, ARSF, TEX36, KCNC2, KCNV1, FSTL4, LTB4R2, BRDT, SLC45A2, POSTN, THYN1, LRRN2, CFAP47, ADAMTSL2, DDX53, SPMAP2L, PSD2,
BCL2A1, TNFRSF11B, UBE2D1, PROK1, IFNE, LDHAL6B, GPR61, TMEM276-ZFTRAF1, C10orf120, KAZALD1, PMP2, HNF1A, H3-5, OSTN, PLGLB2, OC90, RFX6, ALDH3A1, TPH1, ZNF223, SPINK14, SERINC2, CCDC198, SIGLEC15, OVOL3,
OR2J3, CDK5R2, SMIM30, CPT1C, POTEG, MAGEB1, MTRR, MEPE, FAM50A, AKR7A3, AIP, HCN4, SPINK9, IL1R1, UNC13C, ANKAR, APOL3, ADGRE3, SLC12A3, POU4F3, MINAR2, TERF2IP, HMX3, IGFL2, PHGR1,
FOXC2, WDFY4, NMS, SLITRK6, SYNE1, OXT, OPA1, IL2RB, ZDHHC24, GLYAT, COX15, SULT1B1, GP5, MAEA, TMPRSS15, NPBWR1, SEPTIN14, VSX2, GH1, ATG2B, NAA20, P2RY13, CABP5, SYTL4, MUC16,
SLC26A4, PITX2, SFRP5, ZSCAN2, ADAMTS3, BANP, PFAS, ATOH8, BCL7C, PNOC, MYO1G, ATP1A4, SLC36A3, ZAR1, TMX1, ZNF566, STPG3, HBZ, LOXL4, GGT5, SLC5A7, ZNF454, ACOT1, RIN1, FNBP4,
SEMA3C, HAND1, OR7D2, CIMIP7, FADS6, MUC5AC, CATSPER3, ATP2C2, TSPYL6, FAM240A, MYZAP, PEAR1, LRRC63, RP1, LHX2, OAZ3, TCN1, OLIG3, CDHR4, ANKRD62, SLC4A1, SDR16C5, TMEM235, GPR21, S100A14,
EDN3, SOX12, NDUFB6, ACTL10, NTRK1, USP43, PSMB3, GALNTL6, ELANE, CTSF, SERPINA9, TAX1BP1, GZMM, HAO2, AGR2, CISH, SOSTDC1, PRRG2
